Auranofin_NCI-H661
Homo sapiens, Harmonizome dataset Tahoe Therapeutics Tahoe 100M Perturbation Atlas

Auranofin perturbation in NCI-H661 cell line (Tahoe Therapeutics)

Set type: drug perturbation
Association: gene-drug perturbation associations by differential expression of gene following drug perturbation
Measurement: gene expression by RNA-seq

Increased expression (100):
- VIM (vimentin)
- HSP90AB1 (heat shock protein 90 alpha family class B member 1)
- PABPC1 (poly(A) binding protein cytoplasmic 1)
- HSPD1 (heat shock protein family D (Hsp60) member 1)
- TOP2A (DNA topoisomerase II alpha)
- NUCKS1 (nuclear casein kinase and cyclin dependent kinase substrate 1)
- PEG10 (paternally expressed 10)
- HNRNPU (heterogeneous nuclear ribonucleoprotein U)
- CENPF (centromere protein F)
- TMSB4X (thymosin beta 4 X-linked)
- HNRNPA2B1 (heterogeneous nuclear ribonucleoprotein A2/B1)
- POTEF (POTE ankyrin domain family member F)
- TSC22D2 (TSC22 domain family member 2)
- ATP5F1B (ATP synthase F1 subunit beta)
- MKI67 (marker of proliferation Ki-67)
- SFRP4 (secreted frizzled related protein 4)
- WDR43 (WD repeat domain 43)
- SOX2 (SRY-box transcription factor 2)
- ITGAV (integrin subunit alpha V)
- THBS1 (thrombospondin 1)
- NPM1 (nucleophosmin 1)
- ADAM9 (ADAM metallopeptidase domain 9)
- TPX2 (TPX2 microtubule nucleation factor)
- KPNB1 (karyopherin subunit beta 1)
- YWHAZ (tyrosine 3-monooxygenase/tryptophan 5-monooxygenase activation protein zeta)
- PTMA (prothymosin alpha)
- YWHAE (tyrosine 3-monooxygenase/tryptophan 5-monooxygenase activation protein epsilon)
- HNRNPH1 (heterogeneous nuclear ribonucleoprotein H1)
- SF3B2 (splicing factor 3b subunit 2)
- PCBP2 (poly(rC) binding protein 2)
- PFN1 (profilin 1)
- STAG2 (STAG2 cohesin complex component)
- HNRNPH3 (heterogeneous nuclear ribonucleoprotein H3)
- ZFR (zinc finger RNA binding protein)
- HMGB2 (high mobility group box 2)
- LAMC1 (laminin subunit gamma 1)
- BCLAF1 (BCL2 associated transcription factor 1)
- NRG1 (neuregulin 1)
- CKAP2 (cytoskeleton associated protein 2)
- RBM25 (RNA binding motif protein 25)
- COL3A1 (collagen type III alpha 1 chain)
- MATR3 (matrin 3)
- COL5A2 (collagen type V alpha 2 chain)
- MKLN1 (muskelin 1)
- MTF2 (metal response element binding transcription factor 2)
- ITGB1 (integrin subunit beta 1)
- ARL6IP1 (ARL6 interacting reticulophagy regulator 1)
- KIF5B (kinesin family member 5B)
- BAZ1A (bromodomain adjacent to zinc finger domain 1A)
- HSP90AA1 (heat shock protein 90 alpha family class A member 1)
- SYNCRIP (synaptotagmin binding cytoplasmic RNA interacting protein)
- CALR (calreticulin)
- EIF4G1 (eukaryotic translation initiation factor 4 gamma 1)
- EIF4G2 (eukaryotic translation initiation factor 4 gamma 2)
- PUM1 (pumilio RNA binding family member 1)
- CAPZA2 (capping actin protein of muscle Z-line subunit alpha 2)
- TBC1D12 (TBC1 domain family member 12)
- UACA (uveal autoantigen with coiled-coil domains and ankyrin repeats)
- ACTN4 (actinin alpha 4)
- RTN4 (reticulon 4)
- RHEB (Ras homolog, mTORC1 binding)
- VAPA (VAMP associated protein A)
- NOP58 (NOP58 ribonucleoprotein)
- HIF1A (hypoxia inducible factor 1 subunit alpha)
- USP3 (ubiquitin specific peptidase 3)
- PA2G4 (proliferation-associated 2G4)
- EIF3A (eukaryotic translation initiation factor 3 subunit A)
- ANXA1 (annexin A1)
- CXADR (CXADR cell adhesion molecule)
- METAP2 (methionyl aminopeptidase 2)
- ACSL3 (acyl-CoA synthetase long chain family member 3)
- HNRNPM (heterogeneous nuclear ribonucleoprotein M)
- KHDRBS1 (KH RNA binding domain containing, signal transduction associated 1)
- NCKAP1 (NCK associated protein 1)
- CCT5 (chaperonin containing TCP1 subunit 5)
- PSMD2 (proteasome 26S subunit ubiquitin receptor, non-ATPase 2)
- KDM3A (lysine demethylase 3A)
- ECT2 (epithelial cell transforming 2)
- VBP1 (VHL binding protein 1)
- HNRNPA1 (heterogeneous nuclear ribonucleoprotein A1)
- THOC2 (THO complex subunit 2)
- RLF (RLF zinc finger)
- MDK (midkine)
- PAICS (phosphoribosylaminoimidazole carboxylase and phosphoribosylaminoimidazolesuccinocarboxamide synthase)
- CRY1 (cryptochrome circadian regulator 1)
- DHX9 (DExH-box helicase 9)
- CCN2 (cellular communication network factor 2)
- H1-0 (H1.0 linker histone)
- PPP4R1 (protein phosphatase 4 regulatory subunit 1)
- HNRNPDL (heterogeneous nuclear ribonucleoprotein D like)
- RIOK3 (RIO kinase 3)
- KPNA2 (karyopherin subunit alpha 2)
- ZC3H15 (zinc finger CCCH-type containing 15)
- EEF2 (eukaryotic translation elongation factor 2)
- ALDH1A1 (aldehyde dehydrogenase 1 family member A1)
- EMP1 (epithelial membrane protein 1)
- TOMM20 (translocase of outer mitochondrial membrane 20)
- CALM2 (calmodulin 2)
- ZNF292 (zinc finger protein 292)
- LUC7L2 (LUC7 like 2, pre-mRNA splicing factor)

Decreased expression (100):
IMMP2L, BACH2, CADM2, CTNNA2, COL11A1, PARD3B, RALGAPA1, ANKRD33B, SAMD4A, ADGRL2, RASAL2, SCFD1, CDH6, ZSWIM6, HDAC9, NEBL, GALNTL6, GAPDH, CDH10, HSP90B1, INTS6, SEMA3C, NPAS3, ROBO2, CEP350,
TRPS1, USP25, ADGRV1, DSCAM, LPIN2, PBX3, TNRC6B, GULP1, ZC3HAV1, HSPA5, PCLO, HS3ST5, LYST, ANKRD12, EGLN3, PRKD1, MAML2, PLEKHA5, SPAG9, TRIO, SRP54, RCOR1, TTC28, HCN1, RABGEF1,
IRF2BP2, TAS2R14, LDHA, ATXN1, SORBS2, SREBF2, DNAH14, TENM3, BIRC6, BMPR1A, SYT1, CDH4, CSMD3, TANC2, FGF13, SIPA1L3, ISG15, SLC5A3, SIK2, LRRC4C, WWC2, ZFPM2, UTRN, NHSL1, FRYL,
RBM20, NCAM2, USP53, TRIM2, HM13, NXN, TTC3, NRXN1, DENND5B, SLIT2, FAM177A1, SMYD3, PCDH17, MRPS6, PDE3A, GOLGB1, UBE3C, NBEAL1, SRRM2, LRRN3, SEMA3A, MTHFD1L, SIPA1L1, PITPNC1, ERBIN
